# TGF-beta1_human_IOSE - immortalized ovarian surface epithelial cell line_GDS2975_ligand:257

Organism: Homo sapiens
Source: Enrichr library Ligand Perturbations from GEO
Set type: genes differentially expressed after treatment with a ligand
Resource: http://www.ncbi.nlm.nih.gov/geo/

Up-regulated or higher (302):
IGFBP3, LOC100506395, RALA, ZNF469, TMEM51, TCF4, SERINC5, TAX1BP3, KCNG1, C1orf198, MYOCD, LOC285812, CCN2, GLIS3, H1-3, MBOAT2, NET1, LCP1, FOXS1, AMIGO2, TNS1, C3orf52, FMNL3, WNT5A, MIR31HG,
LTBP2, DSP, CCDC80, CTPS1, SLC19A2, LINC00842, GNPNAT1, CD3G, NPTX1, MIR21, BCL11A, CDC42SE1, SPECC1, PLCB4, ENTPD7, INAVA, C5orf46, SMAD7, GZMK, PAN3-AS1, ING2, ENC1, PMEPA1, NUAK1, DAAM1,
CGB5, B3GNT2, DACT1, ZNF281, MIR503, C3orf70, PLEKHA1, KCTD11, LBH, SCHIP1, LCE3D, LOC100505880, S1PR1, PLEK2, BMPR2, EDN1, ST6GAL2, GADD45B, PRKG1, MGAM, NOX4, FERMT2, MEG8, FSTL3, CLTCL1,
PODXL, CHRNA9, PLCXD1, CTHRC1, BMAL1, PIWIL4, IFFO2, PVR, SIM2, ODAPH, LINC00619, PLXNA2, TPM1, ALCAM, DGKH, ADAM12, GRB10, DGKI, DNAJB5, XYLT1, DNAJC3, CHN1, CNTN3, SLC41A2, STARD4,
CCDC93, TMEM47, NEDD9, LINC00312, SH3BP5L, STK38L, OCIAD2, CDH11, H1-2, LOC100128868, PIK3CD, PALM2AKAP2, SLC16A2, FUT4, TRIM59, SPHK1, CLEC5A, PRICKLE2, YIPF5, LOC100507226, WNT5B, MSC, ZDHHC17, SELENOS, GABARAPL3,
MN1, GCLC, ABHD4, CSRNP1, SNAI1, LOC100506935, PCED1B, CDH2, SMCO4, SLC7A2, COL5A1, DNAJB9, PDGFA, PLPP4, FRMD6, FBLN5, BNC1, LOC100506718, BLID, BLOC1S2, OSBPL8, LOC100505971, LIPG, RNF150, SMURF2,
VCAN, DOCK10, LOC100129917, FLRT2, MALAT1, RGPD2, TMEFF1, MYLK2, PTPRK, PDGFC, BHLHE40, PCNX1, PGM2L1, LOC100506941, COL4A1, IFNE, PAWR, FBXO32, CLDN14, SIK1, COL4A2, ADAM19, COL7A1, DNER, HS3ST3A1,
ASPM, TRAPPC10, GPAM, ADGRL4, LMCD1, GFOD1, SCG5, FLNC, EPHB2, SH3PXD2A, ANGPTL4, MYOT, SLC26A2, COL1A2, ADTRP, MOB3B, GALNT16, ZNF618, IL11, CYP27C1, UBASH3B, MIR181A2HG, MEX3B, DIXDC1, MAML2,
SOX4, RSRP1, PEDS1, TNFAIP6, LOC100507286, EGR2, PRPS1, H4C3, TUFT1, TP53I3, LMO4, CARMN, SNORA28, ZBED6, LOC158863, NRP2, CBFB, DKK1, BPGM, RARA-AS1, FGF2, MCUB, TGFB2, JADE3, NEK7,
LRP4, LINC01561, MYO10, NCR3LG1, ALPK2, TPST2, MAP3K7CL, TM6SF1, MIR22HG, CTTNBP2, FNDC1, ESM1, TAGLN, VMP1, MXD1, CDK6, HERPUD1, MFAP3L, TSPAN13, MIR503HG, CAVIN4, VGLL3, LOC338620, UCK2, CHSY3,
AGAP4, ADA, PELI2, SLC35F2, CALD1, UBL3, LOC100132891, RFLNB, PTPRR, ABI3BP, GOPC, ANKRD1, ALOX5AP, DCBLD1, LOC100128727, ABHD5, CXCL12, ITGAV, SH2D2A, MLXIP, TEK, SACS, TRPC4, SPOCK1, SEL1L3,
OXTR, THBS1, NREP, SPSB1, PKIA, JUNB, HDGFL3, DNM3OS, COL27A1, FOXP1, PITX2, HIC1, LINC00607, PINLYP, CHST11, SLC46A3, HSF2BP, ANXA8, HLX, KCNJ6, FAP, CDR2, PCDH9, HECW2, GALNT10,
SKIL, ATP1B1

Down-regulated or lower (297):
ORAI1, SERPIND1, VWA5A, KITLG, NEAT1, CPA4, TSLP, TNFSF13B, TLR3, IFIH1, ZSWIM5, EVI2A, TOX2, LRRC20, AREG, STAT2, CCN4, LAMB3, AVPI1, NECTIN3, GRINA, FOSL1, OAS1, CA12, SECTM1,
SVIL, DHRS11, CLEC2B, HSD11B1, THOC6, SEMA4B, NFIL3, DGAT2, LURAP1L, CXCL3, MXI1, PAQR5, ADM, OAS2, DUBR, NAT14, FOXG1, CORO2B, RFX5, KDR, SMIM10, FAM24B, CYP1B1, DHRS9, LINC01119,
GMPR, GABRE, ARHGAP29, DUSP5, LOC100288181, IFIT2, EFCAB7, SPTLC3, PRRT3, TFPI, SLC18B1, MAP3K5, EBF2, PLA2G4A, DHRS3, COL4A5, HSD3B7, IFI16, SQOR, PPARG, CD200, THAP8, MAPKAPK3, HERC5, DIS3L,
FLVCR2, ID2, IFIT1, SLC37A2, SOCS5, TMEM35A, RTP4, PTX3, COL13A1, EVA1C, EMP1, PLP1, BCHE, EPSTI1, SLC16A6, MKNK2, SERPINB2, DDX60L, NANOS1, SYTL2, RGS4, IGFBP4, AKR1C3, TMEFF2, MYO18A,
TFAP2A, TGFBR3, CSGALNACT1, CPA3, TENT5B, IFIT3, RALGPS2, CDC42EP5, SMAD3, EVI2B, CDC42EP4, IL18R1, TWIST1, UBE2L6, LIPT1, TMEM158, PAG1, GPRC5A, PRKG2, CCL2, ZFP36, JUND, NDRG1, LHX3, EBF1,
TRIM25, SLC20A1, ADAMTS15, PML, EGFLAM, PREX1, KRT80, OAS3, PPP1R15A, CXCL1, SAMD9L, SLC12A8, CARD16, SLIT2, AADACP1, BTN3A3, CXCL2, KRTAP1-5, JCAD, CTNNAL1, CABIN1, PTGFR, SP110, TM4SF1, FBXO16,
NR2F1, MRGPRF, CRYBG1, TRIM6-TRIM34, S1PR3, LINC01085, FAM86B1, CXXC5, EGR1, MEST, HSD17B2, SLC44A3, TRERF1, RIGI, ADRB2, TP53, NTN4, BDNF-AS, STAT1, OSR1, RGS2, CD248, OASL, DSEL, IRF7,
TNFRSF1B, SYT11, NR2F2, ID2B, BDNF, NOTCH3, PCDH18, TMTC1, PLPP3, CSF3, PLK2, DTX3L, PARP9, LINC00973, MX1, PHLDA1, DUSP4, NFKBIZ, MTUS1, STAT6, PARP14, PLPPR4, TRIB2, CAVIN2, PPP1R3C,
RSAD2, FAM107B, PTGER4, MX2, CCL20, CASP1, GDF5, GALNT15, AHRR, PKP2, ALDH3A2, LY6K, GLDC, GLIS1, IRF2, GPAT3, MIR155HG, KLRC1, MOV10, THEMIS2, COLEC12, FAM167A, PEG10, KBTBD3, BATF2,
PPP1R16A, SYNE3, TERT, FOS, HPCAL1, IFI44, DMBT1, CDC25B, USP18, TMCO4, TMEM171, TGFBR2, FAM20C, SAMD9, SLC43A3, G0S2, CIART, CCDC68, C3AR1, TMEM140, IL12A, THBD, MAFB, HOXA5, CLDN11,
LY96, CNKSR3, PLEKHG4, KRTAP2-3, LINC01551, RAC2, ID1, AK5, TMEM156, DUSP6, IL1B, CAPN5, CCDC190, NMI, CDCP1, LPAR1, ETNK2, SLC38A6, PRR7, ZNF395, CDK15, MGARP, UGCG, CMPK2, CITED2,
COL4A6, ARL6IP5, KIT, ADORA2B, DUSP10, ACOX2, DHX58, LRRN3, GYPC, LOC100288985, MAP3K1, KCTD12, TNFAIP3, BMP4, APOL3, IFI44L, RAB27B, CXCL8, PIR, TRIM21, IFI35, ANGPT1

Study: GDS2975
